VANADIUM PENTOXIDE 14814 human GSE5339 sample 3557
Homo sapiens, Enrichr library Drug Perturbations from GEO

Study: GSE5339
Set type: genes differentially expressed after treatment with a drug or compound
Resource: http://www.ncbi.nlm.nih.gov/geo/

Up-regulated or higher (139):
ABCE1, ACKR4, ACSL4, AGO2, AGPAT5, ANKHD1, AOC2, ATP13A3, ATP4B, BAALC, BANP, BBOF1, BCCIP, BFAR, BHLHE40, C9, CAPN7, CCDC102B, CCDC86, CCL7, CCL8, CCT6B, CD1D, CDCP1, CENPA,
CENPU, CES3, CHEK2, COL21A1, CX3CR1, CXCL8, CYP2B6, DAZAP1, DDX21, DDX46, DLC1, DLEU1, DPH5, DTL, EIF2S1, ENDOU, ETV1, GDF15, GINS1, GREM2, GUF1, H2AJ, HACD2, HGF, HK2,
HMMR, HNRNPA3, HNRNPR, HSPA2, ITGA2, ITPKB, JMJD6, JUNB, KCNK2, KIF18B, KRR1, LARS2, LIF, LIFR, LINC01963, LOC100287387, LOC100507619, LOC100509558, LRRC15, LRRFIP1, LYRM1, MAD2L1, MAK16, MCM10, MICAL2,
MKLN1, MMP1, NALF1, NAMPT, NR4A2, PCOTH, PGS1, PLAT, PLAU, PPP1R10, PRELID3B, PRR16, PTBP2, PTPRE, PTPRO, PUS7, PYROXD1, QPCT, RAD51AP1, RARRES1, RBM12, RBMX, RFWD3, RGS5, RRS1,
RSL1D1, SCML1, SEH1L, SELPLG, SERPINB2, SGK3, SHB, SHCBP1, SHISAL1, SLC25A32, SMN2, SNAP25, SNRPA1, SOCS3, SPRY1, SPRY2, SRSF3, SSR3, STC1, SUSD6, TCP1, TENM4, TEX10, TFAP2C, TMEM100,
TMEM158, TMEM33, TMEM39A, TNFSF4, TRMT13, TTC17, U2SURP, UBA5, UQCC1, VCPKMT, VEGFA, VRK1, WDR43, ZNF365

Down-regulated or lower (461):
ABCC10, ABCF1, ACIN1, ADAMTS5, ADNP, AHCTF1, AHR, AMIGO2, AMMECR1, ANKHD1-EIF4EBP3, ANKMY2, ANKRD46, ANKS1A, AREL1, ARFGAP2, ARHGAP29, ARHGAP5, ARHGEF2, ARL4A, ARMCX1, ASAP2, ASNSD1, ASXL1, ASXL2, ATXN1,
AUTS2, AVPI1, BAG2, BAG5, BDKRB1, BDNF, BIN3, BMAL1, BMP4, BNC2, BOLA1, BPGM, BPTF, BRD1, BRD2, BTG1, BTG2, C2CD5, CABYR, CALHM2, CAMTA2, CBLB, CCDC28A, CCNG2, CD2AP,
CDC23, CDC25B, CDC37L1, CDK7, CDK9, CDKN1B, CDKN2AIP, CEBPG, CENPC, CEP68, CERT1, CFAP20, CHAC1, CHFR, CHMP7, CITED2, CKAP2, CKS2, CLK2, CLK4, CLPX, CNOT2, CNOT8, COG2, CPEB1,
CREB1, CREBBP, CRLF3, CRTC3, CRYBG3, CSRNP2, CTCF, CWC25, CYREN, CYRIA, CYTH2, DAAM1, DACT1, DDIT3, DDIT4, DDX50, DENND1B, DEPP1, DHX8, DIXDC1, DKK1, DMTF1, DNAAF2, DNAJB1, DNAJB14,
DNAJB4, DNMBP, DTWD1, DUSP10, DUSP11, EAPP, ECD, EFNA4, EFS, EGLN2, EIF4EBP3, EIF4ENIF1, ELF1, ELF2, ETNK1, EXOC1, EXPH5, FADD, FAM13B, FAM193A, FAM222B, FAM53C, FANCL, FASTKD3, FBXL14,
FBXL7, FBXO34, FBXO38, FGF7, FGF9, FNTA, FOXD1, FOXF2, FRAT1, FZD2, FZD4, FZD7, GAB2, GARRE1, GAS1, GATA6, GCC2, GCLC, GGNBP2, GLRX2, GLUL, GNE, GOLPH3L, GPATCH1, GSPT2,
GTF2B, GTF2H4, GTF3C3, GTPBP2, GTPBP8, GUCY1B1, H1-10, H2AC6, H2BC21, H3-3B, HARS2, HAUS3, HCFC2, HEATR6, HECA, HERC2P9, HERPUD1, HEXIM1, HLX, HMBOX1, HMGB2, HMOX1, HOXA5, HSPA1A, HSPA1B,
ICE1, ID1, ID2, ID3, IFI16, IFIT1, IFIT3, IFRD1, IGF2BP2, IL15, IMPA1, INTS12, INTS6, INTS9, IP6K2, IRF1, IRF9, IRS1, IRS2, JADE3, JAG1, JMJD1C, KANSL2, KAT5, KAT6B,
KCNJ2, KCTD3, KDM3A, KDM4A, KEAP1, KHNYN, KIZ, KLF11, KLF2, KLF4, KLHDC2, KLHL21, KMT5B, LARP6, LIN37, LIPT1, LMCD1, LPIN2, LRCH3, LRIF1, LTN1, MAB21L1, MAP3K4, MAP7D1, MAPK6,
MAPK7, MARF1, MAT2B, MAVS, MBD4, MED17, MED20, MED8, MEIS1, MEIS2, MEPCE, MFAP1, MFHAS1, MKNK2, MLH3, MLLT11, MLLT3, MN1, MNT, MRM3, MRTFB, MSL1, MTCL1, MTHFD2, NAT1,
NCOA6, NFX1, NKTR, NMI, NOL8, NR1D2, NR2F1, NSDHL, NXF1, NYNRIN, OAS1, ORAI3, OSBPL11, OSR2, OXSR1, PANK3, PANK4, PARP12, PAXIP1, PCTP, PDCD4, PDF, PDP1, PELI2, PEX11B,
PHIP, PHLDA3, PIAS1, PIK3IP1, PLAG1, PLEKHF2, PLK2, PMP22, PNRC1, PNRC2, POLI, POLR3C, PPP1R3C, PPP2R2A, PPP2R3A, PPWD1, PRP4K, PRPF3, PRPF39, PRPH2, PSD3, PUM1, PXDC1, RAB9A, RABGEF1,
RAD17, RASL12, RBM23, RBM25, RBM39, RBM4B, RCOR1, RCOR3, RDH14, RETREG3, REV1, RFXANK, RGS2, RHOBTB1, RIC8B, RIGI, RIOX1, RIPK1, RIT1, RLIG1, RNF103, RNF139, RNF14, RNF146, RNF34,
RNF38, RNF41, RNF44, RP2, RPAP3, RPP38, RPP40, RPRD2, RPS6KC1, RRAD, RSRC2, RSRP1, RUSC1, RWDD2A, RYBP, S100PBP, SAMD9, SATB1, SCAF11, SCAF8, SCO2, SECISBP2, SECISBP2L, SERTAD2, SGK1,
SGMS1, SHLD2, SIAH1, SIK3, SIRT1, SIRT7, SLC25A28, SLC26A2, SLC38A1, SLC38A2, SLC7A5, SLFN12, SNAI2, SNCAIP, SNUPN, SOWAHC, SOX12, SOX4, SREK1, SRSF4, SRSF5, SS18L1, SSBP2, STARD5, STBD1,
STON1, STXBP3, SYBU, SYNRG, TACO1, TBC1D12, TBC1D3H, TBCC, TBK1, TBPL1, TBX3, TCF7L1, TCF7L2, TDP2, TDRD7, TENT5A, TGFBR3, THAP7, THEMIS2, THUMPD1, TIA1, TINF2, TMEM131L, TMEM223, TMEM243,
TMEM39B, TNFAIP8, TNFRSF1A, TOB1, TOB2, TOGARAM1, TP53BP2, TRAF4, TRAF5, TRIB1, TRIB3, TRIM21, TRIM68, TSC22D1, TTC31, TUFT1, TULP3, TWIST1, TXNIP, TYW2, UAP1, UBTF, UCKL1, UPF3B, USP21,
USP3, USP47, VCAM1, VIPAS39, VPS26C, VPS54, WAC, WASHC4, WDR44, WDR47, WDR7, WIPF2, YARS2, ZBED5, ZBTB5, ZFC3H1, ZFPM2, ZFTA, ZFYVE26, ZHX2, ZKSCAN7, ZNF140, ZNF177, ZNF207, ZNF217,
ZNF227, ZNF274, ZNF318, ZNF329, ZNF415, ZNF45, ZNF451, ZNF512B, ZNF625, ZNF804A, ZNF84
